Organism: Homo sapiens
Source: Enrichr library HDSigDB Human 2021
Set type: gene signatures collected for Huntington's disease research
Resource: https://www.hdinhd.org/

Genes (1292):
MAST4, RNF19A, ESD, ERBB2, SGK1, RUFY1, SRI, PLIN2, FCGRT, BCL2, TOB2, REXO2, LHFPL2, MANF, BAZ2B, SORL1, IFT57, GOLM1, PPAT, TCF4, ATF4, COL18A1, CLK1, SLCO4A1, CDC42SE1,
LMO2, IGHG3, BBOX1, VGLL4, ADGRA3, RUFY3, CD86, HES1, CASP1, MMUT, AGT, TGFBI, DRC9, CALCOCO2, RARRES2, HLA-DQA2, ODC1, SOX2, P4HA1, STAT1, ARHGAP26, YAP1, KLC1, EFNA1, MSX1,
FCF1, ADGRL4, MLC1, BAMBI, EMX2, BICD2, FGF1, MBP, DLG5, RPL8, DDX39A, DSE, SOD2, IRF7, JUNB, ADARB2, GNG11, TARS1, INSR, TMCO1, VPS13C, NT5DC2, MAK, RAP1BL, FCGR1A,
TCF7L2, LPP, RPL23, AK2, EFHC1, MED13L, TULP3, ARL4C, DUSP1, TGFBR3, SULF1, SNX6, ST13P5, HNRNPA1L3, MT3, OFD1, RAB27A, NINJ2, DBI, IL4R, PLTP, CAST, STAG2, SRGN, TGFB1,
TJP2, DDR2, TIAL1, NELFE, NEK4, MYL6, ZNF22, ADM, ZBTB1, PRDX1, HLA-DQA1, PTTG1IP, TPM2, MOK, SRRM2, SLC2A5, KLHL21, MID1IP1, AHNAK2, KRCC1, ARHGDIB, H4C8, HIF3A, HK2, GMPR,
ISG15, H4C1, NOC3L, DPYSL3, SLC1A3, SLAMF8, PDK4, ACADVL, ESYT1, WNK1, MAFB, PITPNC1, RFXANK, IFITM2, SEMA6A, TRIP6, CEP63, RGS3, STARD7, SYNCRIP, ATP2B4, IFIH1, PNISR, CASP7, RFTN1,
LAPTM4B, IFITM3, CDH19, KRR1, ELAVL1, SEPTIN10, MAP4K4, CKAP4, H2AC4, RDX, MPDZ, IL33R, NOL11, MAN2A1, NDRG1, NOTCH2, MSN, OSBPL11, SERPINB1, GBP1, HMBOX1, SPA17, LGALS1, HMGB2, HAPLN2,
STX16, AHNAK, SYPL1, DCN, CD74, C4B, LGALS3, CD164, KDM5A, EFHC2, PRRC2C, TNFRSF10A, MICALL2, MX2, CYBA, ARPC1B, SH3BP4, AKAP10, GPX1, SLC3A2, EGFR, SNX7, KTN1, ISG20, TNFRSF10B,
DENND2B, PSMF1, CLU, CD59, SYT17, GNS, ARHGAP29, VAMP8, JAM2, JUN, COTL1, NME7, MATN2, SCRG1, KDM6A, RPS27L, FUBP3, RGS10, SLC27A3, SEPTIN6, TMX1, ABCA8, DNAJC15, MDFIC, PALLD,
RPL13, H4C14, GOLGA7, TRAF3IP2, AKR7A2, FNBP1, SEC62, ATP6V0E1, FGFR3, PTPRK, PHACTR2, HOXA7, KDM3A, PKN2, EMP3, LAMB2, LAMA2, NFKBIA, PLPP3, SMAD2, PIP4K2A, URI1, ZHX3, CHD7, MARCHF8,
LAP3, N4BP2L2, AXL, CHI3L1, DDAH2, ATF6, SATB2, SOX9, BCL6, MAPK1IP1L, DAAM1, AGO3, GNAI3, GRAMD2B, TRAM1, MFSD1, FAM50A, EMP2, SLC30A1, IDH1, TUBB6, DNAAF1, BIRC2, UBXN7, KCNN2,
TNS1, HMGN1, ASCL1, PIM1, FGF2, CH25H, SQOR, TRPM3, RNASE6, TAGLN, ADAM9, GNG5B, SPEN, TMEM255A, ALDH1L1, SYNE3, PPP2R1B, VEZF1, SAP30BP, PTGES3, CEBPZ, WDR19, CLDN5, HPS5, TBL1Y,
RAB31, GYG1, P3H2, SRPX, ST6GAL1, CP, SERPINB6, SRSF11, UNG, IFI30, ZIC1, CFAP44, RNF114, SELENOP, HCK, ARHGEF40, TPPP3, CASC3, MORC2, HLA-DMA, PSMB9, PLPP1, TIMP1, TPR, GJA1,
ARMCX7P, KAT2B, EIF3A, LY86, TST, RALGDS, ZNF423, MTUS1, PDGFA, MYO5C, CAMK2G, TNFRSF1B, MAFF, SLC38A10, MAOB, KCTD12, SAP30, PXN, CAPG, KDELR2, POLR2M, CD44, ZDHHC11, IER3, SETX,
GSN, DMD, HAT1, COL4A5, SLC26A2, APOLD1, BICD1, BTG1, JMJD6, DNAJB6, ANXA3, PALM2AKAP2, IFI27L1, NUDT4, DNALI1, LDLR, SASH1, ATP1A2, CHST3, MYBPC1, TMED10, LYZ, CCR1, AQP4, SAFB2,
A2M, SERPING1, HBP1, H3-5, MYO6, NPAS3, PCBP2, NXT2, SLC25A36, RGCC, WDR1, LAPTM5, CPNE3, PAICS, LAIR2, SLC39A14, NPL, EEF1D, LST1, VWF, SMAD1, NR2F2, PXDC1, RHBDF2, EIF5B,
DICER1, S100A9, CPSF6, PDCD4, AK1, PHF3, SSPN, RASSF4, CDK19, IFI35, NEK7, CDC14C, SART3, FADS1, CTBS, PRPF40A, CNIH4, KLF9, ACSL1, DHRS3, SYNE2, YBX3, TAX1BP3, S100B, HSPB8,
UXT, NINJ1, CRYAB, RBPMS, TMEM50B, GRAMD1C, ALDH1A1, C1QB, RO60, CHIC2, TIE1, DAZAP2, FOXN3, PDLIM5, ALOX5, NTRK2, BMI1, NEK3, PHGDH, CRB1, ADCY2, PRCP, CAB39L, PLEKHF2, ARHGAP5,
MS4A4E, ANXA2P2, SOX5, ITSN2, TXNIP, FDFT1, SCO2, NUP153, TAF1D, TNS3, GATM, PPFIA1, CCDC81, EXPH5, RABL2B, CDC14B, GNG5, TNPO1, SECISBP2L, S100A11, DYNC2H1, ID1, MNS1, DNAAF5, MT1X,
NEDD9, TM4SF1, WWTR1, CAT, ZNF24, ACSL5, ANKHD1, NOP53, ADAMTSL3, IGHM, PPP4R1, ZBTB38, VAMP5, FGFR1, IRF2, RECQL, FAM13A, CD24, PAPOLA, ALDH6A1, VOPP1, FCGR1BP, PNN, PFKP, NKTR,
ALDH7A1, CREB3L2, EXOSC8, DENND3, PLOD2, FCGR2A, GOLIM4, CTDSP2, ZFP36L1, GSAP, GFAP, AKR1C3, CEBPD, RCBTB2, YTHDC1, CHKA, SF1, HNRNPM, CRIP1, CNN3, POU3F2, SPAG8, SPARC, COBLL1, OARD1,
ZMYND10, CLIC4, IFNGR1, EXOSC10, PTMA, ZC3HAV1, CXCL12, PECAM1, SERPINB9, BTAF1, SLCO3A1, CALML4, ICAM2, MNDA, CTSB, SON, DDX23, RAMP3, IQCK, RALBP1, ZDHHC11B, ZNHIT6, HMG20B, DLEC1, ARMCX6,
FCHSD2, SUSD6, LTBP3, COL4A6, PBXIP1, SYNM, FNDC3B, DPY19L4, GALC, SLCO2B1, CXCR4, USH1C, H4C5, DDIT4, DYNLT1, TSPAN5, POLR1D, PFN1, IGHG2, STAT3, ITPKB, ADGRG1, CAV1, SEC11A, G3BP1,
CXCL2, USP1, TMEM176A, MID1, IFI44L, RAP1B, ACTL6A, CKLF, PARD3, CEP350, LUC7L3, PLSCR4, TNFRSF11B, FOXJ1, RIN3, SRSF10, MSH6, NMT1, HNRNPAB, TNFRSF10C, IRAK1, SERBP1, ZMYND8, GPKOW, COX20,
P4HA2, GAREM1, PRR13, MYZAP, RPLP0P6, CD63, MAN1C1, SH3TC1, TLR2, NQO2, STOM, C5AR1, PLAAT3, SAXO6, VCAN, BAZ1A, PFKFB3, MS4A6E, IKBKB, LRRFIP1, IL13RA1, KMT2A, TMEM258, NPC1, CSRP1,
ARID5B, USP47, PDE4DIP, FMR1, S100A10, KANK2, IRF1, CCP110, CRLF1, PLAC8, DAG1, HLA-DRA, G0S2, TIMP3, H4C4, FZD5, HSPA2, TMT1A, TFRC, FN1, LY96, NPC2, TPST1, FGFR2, GADD45B,
PNMT, AQP1, PLSCR1, SPAG1, CSGALNACT1, HNMT, RPS9, H4C3, CCN1, CD99, H2AC18, PGLS, TNC, SRSF1, RGS1, CYP4F3, LTBP1, RHOBTB3, MX1, SETMAR, NOL12, CYFIP1, IFT74, DDR1, PARP12,
HNRNPA1, HSDL2, NFAT5, HYPK, H4C12, LMOD1, BBX, HLA-DRB3, SLC38A2, LAIR1, NCK1, SERP1, PAX6, PALMD, ATAD2B, WLS, LIFR, RGS16, CDK2AP2, CNOT2, ID3, DOCK9, DHX40, SERF2, RND2,
IGFBP2, ITGA7, F5, TFEB, SREBF1, RABEP2, ACACB, GSTT2B, SNRPG, IGFBP7, CHD1, HLA-DRB5, AKR7L, CTNND1, NEBL, RPL18A, NUP98, ECHDC2, PMP2, PRODH, STK3, CFHR2, SPATS2L, YES1, NPTX2,
SHC1, NFIB, RBM28, PTBP1, RIN2, FSTL1, TPST2, H4C2, ST13, MCM7, C4A, PRKY, RAB8A, IL17RB, YY1, DERA, ANKHD1-EIF4EBP3, ADIPOR2, WASHC4, SLTM, CLMN, MAT2A, MAPRE1, NFIL3, SERPINA5,
BANP, THEMIS2, ADGRF5, NMI, TNFRSF1A, COL6A2, DPYD, C4B_2, PDIA4, HNRNPF, RNASET2, NFATC1, TSPAN6, BACH1, SAT1, PTPN12, SLC7A5, UNC119B, NECAP2, FXR1, TMEM47, RREB1, SREK1, LIMK2, MARCHF3,
SWAP70, LYPLA1, TRAK1, TGIF1, CTBP2, SERPINA3, IGHG1, SEPTIN8, FUBP1, TMEM123, AHCYL1, SNED1, CFHR1, IRF8, LAMP2, RPS6KB1, PLCE1, PIR, DAAM2, BARD1, EMP1, FCER1G, KCNJ16, LRP2BP, RELA,
CCNL1, IRF9, C1QA, KANK1, LRIG1, TLR5, ANXA5, BIN1, BPTF, NIPBL, BAG3, MAF, ANP32B, LRP4, PPIB, ELK3, LYN, GBP2, RYR1, LHX2, SEPTIN11, FOXO3, HLA-DRB1, C1R, SYNJ2,
LPAR6, SIK1, KANSL1L, H3-3A, ITGA6, FPR1, TP53BP2, ARHGEF10, RTEL1, UBE2J1, PPP1R3D, FERMT2, CFAP298, MFN1, KATNA1, DNAJB1, CHORDC1, TM9SF1, FABP5P3, SCPEP1, IQGAP2, ERBIN, S100A8, CD36, TRA2A,
DDX5, ATRAID, DEK, SLC16A1, RAB4A, AEBP1, H2AC8, CSRP2, TNFRSF10D, BRD2, COL6A1, FABP5, RBM12, ITGB2, EAPP, RAPGEF3, IK, PHLPP1, OR7A10, ZNF395, ECI1, FYB1, RPN2, BRD8, FRYL,
ZFAND5, KLF4, LAMP1, ACOX1, TIPARP, SHLD2, SELE, CETN2, PPP1R14B, SPECC1L, GFPT2, CUL3, HSPA1B, ASXL2, WSB1, SPAG6, IGF1R, TSC22D2, ANGPT1, DNAH7, ABCA1, INHBB, GADD45G, CYP1B1, AFF1,
RXRA, IER2, PDLIM1, PTPRC, NEK1, CCL2, TMBIM1, HNRNPA1L2, RAB14, DNAI4, HIPK1, RGR, MECOM, ANXA2, CSF1R, IQGAP1, MAX, ANXA4, H4C9, TSPO, MCM5, CBFB, NEAT1, PRPF3, CEBPB,
TRIP10, USP34, ZHX2, STEAP3, NR4A3, S100A6, HLA-DRB4, VSIG4, LEPROT, ZBTB16, ITGB1, NFE2L2, NACC2, SLC44A1, H4C16, NASP, VIM, IFI44, KCNJ8, MYOF, SLC14A1, LARP7, PON2, ID2, GSTK1,
IFRD1, HSPBAP1, ABLIM1, CFAP45, CHSY1, DEPTOR, PSME2, RABL2A, SERPINA1, EFHD1, HOMER3, ST18, BCL3, HSD17B11, CBLB, HIPK2, BST2, IST1, C1S, DAD1, FOS, ETS2, YIF1A, IGF2R, FAM111A,
CXCL1, TMEM243, ID4, DPM3, CEBPG, NAB1, IFI27, GEM, SALL1, TAP1, SAV1, AOPEP, AKR7A3, C3, NSL1, TMEM87A, ANTKMT, RB1, CFH, NEK11, PLP2, GSTP1, MOB1A, CD163, PDLIM2,
LIMS1, BACE2, RAB13, LTF, BHLHE41, SELENBP1, BUB3, H4C13, ANXA1, NR2C1, SLC27A6, MYCBP, IGHG4, EPS8, LSM14A, LCAT, RPA1, SNAP23, CDC42EP4, PHF21A, HERPUD1, MCL1, PYCARD, S100A4, IGFBP5,
CAVIN1, HADH, SLC7A11, PSENEN, MAP4, LRRC1, ZFP36, HILPDA, RNASE4, CXCL3, CALD1, CAPN2, SEPHS1, AKR1C1, ANGPTL4, MYLK, GBP3, ZMYM2, STON1-GTF2A1L, GNG12, PAPSS2, SLC5A3, RAF1, HSPB1, NR4A2,
ZEB1, COMMD3-BMI1, ADD3, RNPEP, UCKL1, DDX3X, IL6, MKNK2, RPLP0, CDKN1C, RPL12, KLF2, SP3, CD55, ADORA3, CD53, MLEC, CYP27A1, PROS1, CAPZA1, TNIP2, MS4A6A, SRSF7, EHBP1, IER5,
TNFAIP8, BTG2, SPP1, IL6R, PLIN1, MYO10, ZBTB20, PIEZO1, TAGLN2, NIBAN1, B2M, ST13P4, MYOT, KAT6A, MYLK3, ARHGAP45, HLA-DQB1, SDC4, NAMPT, STAB1, PYHIN1, TYROBP, PRKD3, LAT2, CDKN1A,
RBM15, CD14, TTLL7, AKR1C2, RASL12, FKBP5, YBX1, HLA-DQB2, PSRC1, HNRNPA3, STON1, DNAAF11, SAMD4A, MT2A, GCOM1, TGFBR2, H4C11, SLA, MAP4K5, CSTA, LHFPL6, IFI27L2, FXYD1, SSR1, VCAM1,
FZD6, PTP4A2, H1-2, MS4A4A, ACAA1, NR2F1, GMNN, ECM2, VAMP3, ITPRID2, UBE2D3, SYNC, MXI1, CFB, DTNA, TOB1, IL6ST, ALOX5AP, HSPE1, TASOR, GARRE1, OR7A17, DRC3, KCNMB4, EED,
SCAF11, GDF10, HAMP, GALNT3, CETN3, GSTT2, IGHV6-1, TMEM144, LBR, SMURF2, ELF1, EIF4EBP3, ADAMTS1, ZMYM6, ITGB4, SP110, H4C6, QKI, CLIC1, AIF1, RBM7, ITGAM, TYMP, KLF10, PIK3R1,
KLF6, TMEM231, SNRPGP15, MTHFD2, GLYR1, IFITM1, EFEMP1, ATF3, PHF11, NUPR1, TRMT13, CIB1, PCDH9, RBPJ, ITSN1, RBL2, BGN, AKR1C4, PPIF, LGALS3BP, BHLHE40, ITGB8, RAB29, IGSF1, PDLIM4,
LPAR1, SLC22A4, SPRY2, PXMP2, WBP1L, BAIAP3, HSPA1A, TMEM176B, TSGA10, ACKR3, CTSC, H4C15, RBM6, LRP10, FAM107A, TF, DEPP1, HECA, RBM22, CAV2, PAK2, PFKFB2, RHOC, IGFLR1, SPAG9,
PSMB8, TCF12, ANGPT2, PODXL, LEF1, HCLS1, ARHGEF6, FYN, DDX17, U2SURP, FTSJ3, AZGP1, CA2, GUSB, ERLIN2, GPC4, DNAI7, ZFP36L2, WWOX, CTSH, H2AC19, ENAH, SMC1A, TCEAL9, TGM2,
STAG1, HNRNPH3, TARDBP, ZBBX, CD93, ADCY8, PAXBP1, PLS3, HDAC1, TRIOBP, PLA1A, MGP, ZCCHC24, OSBPL1A, PRKX, HNRNPD, EZR, PLXNB2, STX7, IGFBP3, BDH2, MARCHF6, USP3, PRDX6, CCN2,
CMTM6, SORD, AGBL2, RPS15A, KLHL24, PDCD6IP, PXDN, TBL1X, SP100, TNFAIP3, PPFIBP1, LAPTM4A, BLNK, HEPH, SF3B1, MCUR1, APLNR

Gene list: Genes Up-Regulated In HD Grade 3 Markers In Human Caudate Nucleus (HG-U133A) GSE3790
Study: GSE3790
